Gene set: JB-14-TF61_0.01uM
Species: Homo sapiens
Database: Harmonizome dataset NIBR DRUG-seq U2OS MoA Box Gene Expression Profiles
Description: Dose=0.01uM, Plerixafor, HIV Attachment Inhibitors;Chelating Agents;CXCR4 antagonist;Chemokine CXCR4 (SDF-1 Receptor) Antagonists targeting CXCR4 (Novartis, 65015)
Link: https://pubchem.ncbi.nlm.nih.gov/compound/65015
Set type: drug perturbation
Association: gene-drug perturbation associations by differential expression of gene following drug perturbation
Measurement: gene expression by RNA-seq

Increased expression (181):
TIMP1, MRPL13, LGALS1, RPL28, S100A6, GSTP1, COX6B1, MZT2B, RPS15, RPL37A, KRT17, TBCB, RPL18A, S100A9, RPL18, VPS28, ROMO1, COX5B, MDK, RPL8, APRT, RPL41, NT5C, HSD17B10, RACK1,
ELOB, ZNRD2, MRPL24, CDC20, NDUFA13, SSR4, MZT2A, C12orf57, NDUFA11, NDUFS8, GUK1, SCAND1, FAU, S100A2, KRT18, HDGF, CISD3, C19orf33, VEGFB, TMEM9, NAA10, HSPB1, GPX4, PRDX2, METRN,
PPDPF, RPS27, NDUFB10, BLVRB, DGCR6L, FTL, RPS2, AURKAIP1, UBC, RPLP2, BCL7C, NDUFS7, LAGE3, UBB, EDF1, COX4I1, PSMB3, NF2, NDUFB7, MFSD2B, MVP, LSM7, RPS5, RUVBL2, GAPDH,
RPS9, PHPT1, UQCRC1, CST3, UQCC3, PSMB6, POLR2I, EIF5AL1, YDJC, TMEM258, RABAC1, ECI1, TAF10, NPDC1, FAHD2B, UQCR10, SHISA5, HCFC1R1, COX8A, NEURL2, RBP1, LAMTOR1, TMEM147, TUBB, TMEM109,
GSDMD, MCM4, LMNA, SEC61A1, GPC1, LY6E, FAHD2A, MFAP2, ETHE1, PKMYT1, PGP, FAAP20, AP2M1, GADD45GIP1, TUFM, HMGA1, MAP7D1, ETFB, MYL6B, ERGIC3, MT1E, RPL36, SCRN2, CYBC1, POLR2F,
MYL9, RPS6KB2, PFN1, ISOC2, PCOLCE, EMP3, RPS15A, CDC34, MAPKAPK2, PNKD, PDLIM4, ATOX1, TIMM17B, BOK, PAFAH1B3, POLD2, SNRPD2, UBA52, EFEMP2, OXLD1, PPP1R9B, SNRPB, NME1, C1QL1, PAXX,
TRPM2, RPS19, SLC35C1, LRRC75A, RPS14, ZNHIT1, AXL, CHURC1-FNTB, DNLZ, RPL38, CRYAB, UQCC2, MYL12B, TRAPPC2L, CCNI, EXOSC4, ATP5MC2, ERGIC1, PTOV1, POLR2E, MRGPRF, APEH, TUBB4B, PPP1R14B, GPAA1,
TMEM160, NDUFAF3, PYCR3, SERF2, NDUFA3, SSNA1

Decreased expression (123):
SRSF2 LRRC37B NFKBIA TMED10 EIF4G2 TPM1 KTN1 MTHFD2 DDX17 CCNG1 RNF11 PRDX3 FECH TMSB4X SENP6 USP21 PCLO CKS1B TPT1 CYCS CNOT7 MELK PPM1A COA1 MRFAP1
CLNS1A RPS4X HNRNPD XPO1 MCM3 AP5M1 RXYLT1 VPS54 EEF1A1 TAF9 OLA1 WTAP SLC38A2 ZNF250 NDN PURB CDV3 MAGEA12 B2M BCL10 TMEM237 LGALSL HNRNPAB OAT TNPO1
CALM1 CITED2 FAM107B RRM2 GABPB1 SF1 TMEM243 SLBP LPP HMGN3 MAP3K4 RPL7 CAPN2 TDRD3 CCDC14 SKA2 CNBP FSTL1 VAPA ERH CPA4 UBA2 DHX15 HDGFL3 PCLAF
TUBB6 SEPTIN2 TFG CNN3 RAN RBM3 RAB5IF TWF1 NCOA1 CELF1 PFDN1 RBM7 CDKN3 CKAP2L SPG21 KRIT1 MBOAT2 CYTH3 HNRNPC CTPS1 POLR1A CSDE1 CRIPT TIA1 PCID2
HIBADH SAV1 CHDH LSM5 ITGAE TXNDC5 TPD52 EIF2S2 KIF4A PPP1CC TARDBP TBL2 TAF7 E2F6 SLC15A4 TRIP12 U2SURP SRSF8 ARL6IP1 MCM6 GTF3A SMC4 NR2F2
